# trichostatin A-6709

Organism: Homo sapiens
Source: Harmonizome dataset CMAP Signatures of Differentially Expressed Genes for Small Molecules
Set type: small molecule perturbation
Association: gene-small molecule associations by differential expression of gene following small molecule perturbation
Measurement: gene expression by microarray

Increased expression (100):
ABAT, ELOVL4, SELENOP, ACSBG1, ST3GAL5, GPRC5A, RGS17, MGAT4A, EEF1D, DNAJC6, MAP2K3, TRIM9, SIRT4, STON1, SERPINI1, PSMB9, CDC42EP3, NR5A2, SKI, DIPK1A, STC1, PCDH9, KIF5C, SYT11, AGTR1,
STOM, AVPI1, UBE2I, SH3GL3, NEDD9, SORBS1, COL21A1, MED25, MAK, BEX1, RPL14, PCDH17, TUBB2B, VWA5A, SYNE3, TRAFD1, RPL10, PLPPR4, KCNJ2, ABCG1, ASMTL, PDE4DIP, STK17A, SLC30A1, BIRC3,
AQP3, TENT5C, PI4K2A, ELF3, CPM, PTGER4, CLMN, SSBP2, NEAT1, RRAGD, HOXA1, RGS4, RAI2, DUSP10, FABP4, PRKAR2B, CTH, EGR2, ZFP36, USP2, CFAP69, DNAJC12, TUFT1, LIFR, CEP68,
IRF6, ANOS1, RBM12B-AS1, SYT1, RGL1, JAKMIP2, ARG2, LMCD1, DUSP1, EZR, RAB11FIP1, DLX2, EPPK1, SOSTDC1, ABTB2, ADRB2, MFAP3L, CRISPLD2, ENOX1, MMP1, SAT1, STAT1, CDKN1A, CCN2, PDGFRA

Decreased expression (100):
- CASD1 (CAS1 domain sialic acid O acetyltransferase 1)
- RIN2 (Ras and Rab interactor 2)
- DDA1 (DET1 and DDB1 associated 1)
- STX5 (syntaxin 5)
- METTL25B (methyltransferase like 25B)
- APOBEC3C (apolipoprotein B mRNA editing enzyme catalytic subunit 3C)
- ZMAT5 (zinc finger matrin-type 5)
- MEPCE (methylphosphate capping enzyme)
- ITPKB (inositol-trisphosphate 3-kinase B)
- SERPINH1 (serpin family H member 1)
- ZNF16 (zinc finger protein 16)
- MPDU1 (mannose-P-dolichol utilization defect 1)
- GTF2IRD1 (GTF2I repeat domain containing 1)
- TARBP2 (TARBP2 subunit of RISC loading complex)
- ADGRG6 (adhesion G protein-coupled receptor G6)
- ADAT1 (adenosine deaminase tRNA specific 1)
- SNRNP40 (small nuclear ribonucleoprotein U5 subunit 40)
- GTF2I (general transcription factor IIi)
- TRIM16 (tripartite motif containing 16)
- RCBTB2 (RCC1 and BTB domain containing protein 2)
- ID1 (inhibitor of DNA binding 1)
- IFIT2 (interferon induced protein with tetratricopeptide repeats 2)
- PPAN (peter pan homolog)
- SLC61A1 (solute carrier family 61 member 1)
- WDR74 (WD repeat domain 74)
- STBD1 (starch binding domain 1)
- TRAPPC2L (trafficking protein particle complex subunit 2L)
- PEF1 (penta-EF-hand domain containing 1)
- UQCR10 (ubiquinol-cytochrome c reductase, complex III subunit X)
- ZNF804A (zinc finger protein 804A)
- INPP5E (inositol polyphosphate-5-phosphatase E)
- LSM7 (LSM7 homolog, U6 small nuclear RNA and mRNA degradation associated)
- MRPL58 (mitochondrial ribosomal protein L58)
- SINHCAF (SIN3-HDAC complex associated factor)
- NMI (N-myc and STAT interactor)
- BGLAP (bone gamma-carboxyglutamate protein)
- P2RX4 (purinergic receptor P2X 4)
- U2AF1 (U2 small nuclear RNA auxiliary factor 1)
- TCTN1 (tectonic family member 1)
- HIRIP3 (HIRA interacting protein 3)
- PPP1R13L (protein phosphatase 1 regulatory subunit 13 like)
- IFNGR2 (interferon gamma receptor 2)
- FZD8 (frizzled class receptor 8)
- NUPR1 (nuclear protein 1, transcriptional regulator)
- PUF60 (poly(U) binding splicing factor 60)
- TSR2 (TSR2 ribosome maturation factor)
- EMP3 (epithelial membrane protein 3 (MAM blood group))
- ANKFY1 (ankyrin repeat and FYVE domain containing 1)
- KEAP1 (kelch like ECH associated protein 1)
- DNAJC17 (DnaJ heat shock protein family (Hsp40) member C17)
- DNAJC7 (DnaJ heat shock protein family (Hsp40) member C7)
- SMAGP (small cell adhesion glycoprotein)
- ZNF692 (zinc finger protein 692)
- CUL1 (cullin 1)
- HMGA2 (high mobility group AT-hook 2)
- INHBB (inhibin subunit beta B)
- AARSD1 (alanyl-tRNA synthetase domain containing 1)
- NME6 (NME/NM23 nucleoside diphosphate kinase 6)
- LZTR1 (leucine zipper like post translational regulator 1)
- USP21 (ubiquitin specific peptidase 21)
- DEAF1 (DEAF1 transcription factor)
- CHM (CHM Rab escort protein)
- LRFN4 (leucine rich repeat and fibronectin type III domain containing 4)
- FAIM (Fas apoptotic inhibitory molecule)
- MRPL28 (mitochondrial ribosomal protein L28)
- MRPS34 (mitochondrial ribosomal protein S34)
- MCRS1 (microspherule protein 1)
- RCC1L (RCC1 like)
- MBTPS2 (membrane bound transcription factor peptidase, site 2)
- MALL (mal, T cell differentiation protein like)
- FOXA1 (forkhead box A1)
- TOE1 (target of EGR1, exonuclease)
- PLK1 (polo like kinase 1)
- YWHAH (tyrosine 3-monooxygenase/tryptophan 5-monooxygenase activation protein eta)
- GABPB1 (GA binding protein transcription factor subunit beta 1)
- INTS14 (integrator complex subunit 14)
- KIAA0753 (KIAA0753)
- LGALS3BP (galectin 3 binding protein)
- CAMK1 (calcium/calmodulin dependent protein kinase I)
- CYTH2 (cytohesin 2)
- SLC39A7 (solute carrier family 39 member 7)
- KIRREL1 (kirre like nephrin family adhesion molecule 1)
- ZFP69B (ZFP69 zinc finger protein B)
- SETD6 (SET domain containing 6, protein lysine methyltransferase)
- ISOC2 (isochorismatase domain containing 2)
- S100A4 (S100 calcium binding protein A4)
- MPI (mannose phosphate isomerase)
- RBM4B (RNA binding motif protein 4B)
- PPP2CA (protein phosphatase 2 catalytic subunit alpha)
- BCAR3 (BCAR3 adaptor protein, NSP family member)
- GJC1 (gap junction protein gamma 1)
- SMYD5 (SMYD family member 5)
- RNH1 (ribonuclease/angiogenin inhibitor 1)
- DHX35 (DEAH-box helicase 35)
- GBX2 (gastrulation brain homeobox 2)
- NCAPH (non-SMC condensin I complex subunit H)
- NABP2 (nucleic acid binding protein 2)
- TNFRSF12A (TNF receptor superfamily member 12A)
- VEGFC (vascular endothelial growth factor C)
- ZNF532 (zinc finger protein 532)
